Organism: Homo sapiens
Source: Enrichr library Drug Perturbations from GEO
Set type: genes differentially expressed after treatment with a drug or compound
Resource: http://www.ncbi.nlm.nih.gov/geo/

Up-regulated or higher (431):
CNIH1, PPP4C, PGD, EIF1, COX7B, NPTN, DAD1, PGK1, HADHA, SH3GLB1, PARK7, GHITM, RAN, ATF3, ARL8B, HEBP2, RBBP7, VDAC2, EIF1B, ATRAID, ENO1, SRXN1, C5AR1, CDK5RAP2, CIAO2B,
TSPAN3, SAT1, CCL18, ARPC3, ANXA5, WAS, NONO, SNX3, BEX1, STARD3NL, GOLGA7, CCNDBP1, CDKN1A, PCBP1, EEF1G, LYZ, SMAP1, MARCKSL1, TSLIG1, ADI1, GPR183, H2AC19, CHCHD1, DPM1, GSR,
PTDSS1, SEC61G, S100P, ABRACL, HIF1A, S100A11, HYOU1, ABHD3, TMEM50A, RABAC1, FABP4, MMGT1, HPCAL1, MEA1, COXFA4, WDR82, CLDND1, EIF5A, SEC61A1, UQCRFS1, EIF2S3, P4HB, LBR, GCLM, MICU2,
CDC123, JAGN1, RAB5IF, RBX1, CES1, PRDX5, PSMB5, LAPTM4A, DRG1, PSMC5, CHCHD2, ATP6V0B, YWHAQ, PLIN2, TUBA1C, EIF3G, SUMO2, CNBP, GBE1, HMOX1, LSM7, SEC13, HAT1, MLF2, LASP1,
RNF4, RILPL2, CCL7, SSR3, ARPC1B, AMD1, ATP6V0D1, HNRNPR, BAG3, SRP14, PLEK, LAMTOR1, VCP, UNC50, MSN, CMC1, MAP2K1, SPCS2P4, GNAI2, ALAS1, TMEM163, H3-3B, GYG1, EEF1B2, EIF5,
PDCD10, SRP19, NFE4, CLIC1, SUCNR1, ARL6IP1, PSAT1, RCBTB2, CYTIP, SEPHS2, FTH1P5, PSMC6, RPL36AL, DUSP5, UFD1, DYNLT1, IER3, DEGS1, H2BC12, DDIT4, TMBIM4, HSP90AA1, S100A8, LSM1, DDIT3,
COA6, COPZ1, SSR2, PSMB1, CDIPT, HLA-A, OSTC, H2AZ1, BMI1, SQOR, SLC3A2, CD93, IL1B, PSMC1, FUCA2, RHOA, ERH, RCAN1, TMEM158, DNAJA1, CREG1, RPS27L, RPL26, GLRX, SNRPD3,
PTP4A2, PSMB2, SKP1, RAB10, CHSY1, SEC61B, PSME1, PARP4, HSP90B1, TRAM1, HDAC1, AHRR, PTTG1IP, HMGN2, EIF4A3, GABARAPL2, HSPA1B, ILF2, PSMA4, LCP1, LTAP1, PTGES3, TUBA4A, SOD1, CSGALNACT2,
JUN, SELENOS, CTSD, PSMG2, NDUFV2, HLA-C, METRNL, TAGLN2, SPCS1, GSTP1, CAPZA1, SRPK1, EMC3, PGRMC1, ATP5PB, RAC1, CHMP5, SLC7A11, PTAFR, DYNC1I2, SLC25A6, NDUFA1, MORF4, PHLDA1, TDP2,
CSNK2B, RPL19, UBB, MTCH1, SEC11A, TMED2, LRIF1, TM4SF1, HSPA1A, TANK, EIF3I, C16orf54, SULT1A1, GPX4, TRIB3, DDRGK1, GLRX2, MRPL14, RPL6, PHB2, PSMA1, TRMT112, SF3B1, VAMP7, UPP1,
COX7A2L, HSPA8, TXNRD1, SURF4, POLR2J, RNF149, HLA-G, ARF4, HSPA6, MIR1244-3, TMBIM6, HADHB, PSMC2, USP14, HSP90AB1, IFNGR1, DDOST, SMCO4, NDUFB4, DNAJB9, TUBA1B, SSR1, DNAJC1, DYNLL1, UQCRB,
CIB1, STARD7, ZFAND5, BTG1, ID2, H2BC12L, EEF2, KRT10, ZFAND2A, ANXA7, DSTN, SPG21, TSG101, SLC35B1, SELENOF, H2AC6, UBE2A, SRP9, TNFRSF12A, PPIB, PSMB4, HERPUD1, C14orf119, PSMA6, ATP1B3,
MRFAP1, ETFA, NAMPT, IRF2BPL, SNRPB, LPXN, IER5, NCF2, COPE, TXNIP, GPAT3, LGALS3, MRFAP1L1, TPD52L2, FUCA1, KDELR2, SLC25A5, C6orf62, PDRG1, CIAO2A, THBD, PIR, RPL35, HSPE1, UQCR10,
FABP5, CXCL8, PSMB3, ITM2B, MMADHC, PLAUR, FCAR, RSL24D1, NQO1, LACC1, RPS25, PDIA6, PSMB7, GARS1, DDX5, POLR2E, COX6C, PSMA7, NORAD, PDHB, PLIN3, PTMAP5, MORF4L1, UFC1, ZFAS1,
MYDGF, TMCO1, DUSP6, RTN4, SYPL1, TMEM14C, HEBP1, DAP3, ATP5F1C, SSR4, SUMO3, TMBIM1, MYL12B, YTHDF2, XAGE1B, RPL7L1, PSMD4, TNFRSF21, MAP1LC3B, MGST1, MRPL18, SEC11C, TVP23B, HSPA5, CDC26,
PSMD14, ATP5F1B, ATP5F1A, SELENOK, ATP6V0D2, NIBAN1, TMEM230, PSMD8, HLA-J, PKM, DNAJB1, TXN, SERP1, SMIM3, RPS3, H2BC5, PRR13, TMEM208, LOC158960, CANX, BLOC1S2, FFAR2, SRP68, MRPL33, ANXA1,
PCMT1, MRPS6, RPS8, RPLP0P6, CD164, RPL30, SRSF9, H3P6, VDAC3, IRF2BP2, FAU, ATP5MJ, TM9SF2, MAGOH, MANF, TALDO1, PSMD2, MAPK6, ATF4, CXCR4, SNRPB2, USP3, YWHAZ, MOSPD1, JTB,
PSMC3, SLC38A2, YWHAG, LOC728825, HMGN1, PRDX1

Down-regulated or lower (169):
CCL3, RPS18, PIM1, PNPT1, OAS1, S100A9, RPL41, RPS24, MMP12, FN1, SPP1, TMSB10, LAP3, RPS4X, IL1RN, CYBA, MSMO1, MMP8, IFIT3, IRAK1, S100A10, HCK, LGALS1, RPL36A, CAPG,
RPS11, UBA52, RPL10A, MT1H, ITGA5, MT2A, MT-CO1, FTL, RETN, TYROBP, FCGR1BP, CMPK2, PPIA, CYBB, TCIRG1, STAT1, NACA4P, CCL20, DBI, PABPC3, IFI30, ADGRE5, SLC20A1, MMP9, CD52,
PSMB8, TUBA1A, TMSB4X, CCL2, RPLP1, PRG2, MT1HL1, MT-ND2, MMP10, HUWE1, TRIM22, GLO1, RPS27, GPNMB, ADA2, TNFSF15, RPS15, ITGAM, SH3BGRL, BOLA3, FTH1, ISG15, TFRC, TIMP1, S100A4,
RPL22, IFI16, PIK3AP1, AQP9, MMP1, MYD88, SGK1, EIF4A1, CTSH, RPL24, CCL4, TREM2, DCAF6, GPR82, MIF, CD209, CHIT1, RPS17, HCST, FLNA, CYFIP1, SLC2A3, RPS12, MNDA, RPS5,
RPL34, ANXA2P2, RPL13AP6, BST2, PSME2, ALOX5AP, COX6B1, MCEMP1, TREM1, SAMD9, NPC1, TDO2, IFIT2, ADGRE1, IFIT1, TPT1, MT-ND4, RPL32, VSIG4, CHI3L1, IDI1, RPL23A, RPL8, LOC100507328, LDHB,
TARP, SIGLEC1, IFITM2, ACTG1, CD55, NPIPB5, CCL5, FCER1G, MMP3, ALDOA, ITGB2, COL22A1, SERPINB2, MLEC, PLOD3, CD163, MARCO, RPL9, RPS29, A2M, MT-ND3, LY6E, ATP6AP1, NAGK, RPS2,
MT-CO2, FCGR2B, IFI6, PAPSS1, RPL37A, GRN, MT-ATP6, CXCL10, AP1S2, MX2, RPL39, CUTA, TNFSF13B, RPL12, GAPDH, UBE2L6, PLSCR1, IFI35, CFL1

Gene list: curcumin 969516 human GSE10896 sample 3406
Study: GSE10896
